# RAB29

Organism: Homo sapiens
Source: CM4AI KOLF21J CRISPRi Gene Perturbation Atlas, Harmonizome

Up-regulated genes (223):
UQCRH, DMRTC1B, CRB3, PITX2, KCNC2, IL12A, OR2A7, PECAM1, SPDYA, OR51I1, APOB, CA9, TAF4, MOB2, UCN, ADTRP, TLR8, SOHLH2, CYP2C18, LRRC52, CHADL, MYOZ3, PHGR1, NRGN, LRRC71,
KRTAP20-3, GDF9, GBP6, CER1, C20orf144, TPSD1, NR4A3, FRMD8, HES7, GHITM, AKR1B15, CHST5, APOC4, CYP3A43, SPATS1, ZIC5, ABCD4, MMP12, USP16, XPNPEP2, RAI2, SP100, ZNF556, MS4A5, GBP3,
TMEM87B, TPPP, WDR27, MIP, TSEN2, C4BPA, PEAK3, PNLIPRP2, TEX12, SLC29A2, GREM1, OR9H1, GML, CST11, ATP13A4, SLC30A2, CCDC81, C1D, TNFSF15, PSD4, UPK3B, TBC1D3L, SUN3, ANGPTL8, SMIM43,
IFNGR2, PEX10, PSORS1C1, ADAM7, TTLL8, MYOM2, CYP2A13, CLEC17A, CFHR3, SMIM5, UGT1A5, LBHD1, SIX6, CEP295NL, ADAM21, NPIPB8, ITPKA, P2RY8, ADH1B, BTBD19, PRR22, NPHS1, ZNF365, SPINK1, CRH,
SLC35G5, SEC24D, CFAP47, CHRNB2, GGT5, PCDHB12, GPR26, TMOD4, NPAP1, CCDC197, CATSPERD, C1orf122, NCR3, SLC2A5, CLEC5A, ASGR2, LAPTM5, PTPN7, MAL, CEACAM20, WDFY4, CFAP299, GRK7, FSCN2, TMEM139,
STAR, NUTM2A, AKR1C2, CLPX, AOC1, ANKRD66, IDI1, AMH, SULT1A3, LDHD, ANXA2R, DDX53, GLUD2, GABRA6, OVOL3, ISLR2, OVOL1, RBM11, HMCN1, YJU2B, CFAP119, C9orf57, EPS8L3, MAEL, ACTL10,
F13B, CASP4, ABCA10, OR52E5, NAT2, GLYATL1B, PSTK, PLCD4, RAB6C, CELF6, OLFM3, CD2, EVPL, FAM135B, KLF1, PROK1, MAPK8IP2, TRAPPC3L, PSD2, ASB17, AJUBA, STPG3, NR0B1, NSMF, ATOH8,
COP1, SOSTDC1, TPPP3, CRYBB2, PAGE4, GRAP2, SCT, GAGE10, ZMYND19, LTB4R2, TRPV5, GOLGA6D, LIPH, PGR, RNPC3, UTS2B, SHISA7, NUDT16, IFITM10, MAGIX, ARHGDIB, ODAD1, OVGP1, FIBIN, CCN6,
GJA5, SOAT2, PNLDC1, GDPD3, FUT5, GIGYF2, VSIG2, CEACAM21, EIF5AL1, YIPF7, CAMK2A, EHD3, FLOT2, CSNK1G3, CYP2C19, PCDHB6, ATP13A5, RD3, LY6K, C2CD4D, NKX6-1, DLK1, LRIT3
